Organism: Homo sapiens
Source: Enrichr library L1000 Kinase and GPCR Perturbations
Set type: genes differentially expressed after knockdown, knockout, mutation or overexpression of the named gene
Resource: https://clue.io/

Up-regulated or higher (300):
ADAM22 ADCYAP1R1 ADGRV1 ADRA1A AFF2 AHCYL2 AKT2 ANKS1B ARHGAP28 ARSD ASCL3 ASMTL-AS1 ATF7 ATP2B3 AVPR1A AVPR1B BCL2 BCO1 BNC1 BTN2A3P C5AR2 CA5B CACNA1G CAMK2A CASP10
CASR CASS4 CCDC33 CCNH CD2BP2 CDH9 CDK2 CDK3 CEBPE CENPQ CHRNA4 CHRNB4 CLSPN CMKLR1 CNOT2 CNOT4 CNTN5 CPSF4 CRKL CROCCP3 CSNK1E CUL9 CYB561 CYLC1 DBF4B
DCUN1D2 DFFA DGCR2 DGCR8 DHFR DHX34 DLX2 DMC1 DNAH2 DNAH3 DNAH9 DNAJB12 DNMT3A DOT1L DRD2 DRD3 DRICH1 DTX3 E2F1 EDRF1 EFCAB14 EGF ELL EMX1 EPM2A
EPS15L1 ERN1 ESS2 ETV3 EYA3 F2RL3 FAM66D FANCA FBXL18 FBXO46 FLJ11292 FRMD8 FRMPD4 FSHR GABRA4 GAL3ST4 GJB5 GNL3L GPR50 GPR68 GPR75 GRID2 GRIN2A GRM5 GRM8
GSTT4 GTF2A1 GUCY1A2 GUCY2F H2BC15 HCG4B HCN4 HCRTR2 HINFP HS6ST1 HTRA1 HYDIN IFNA21 IFT54 IKBKB IL22 IL5RA INPP4A INTS15 IPO9 ITPKC KCNA1 KCNC3 KCNG1 KCNQ4
KIAA1549L KIR2DL4 KIR2DS1 KIR2DS4 KIT KMT2D L2HGDH LAGE3 LATS1 LGALS13 LINS1 LOC100130741 LOC389906 LOC441204 LPAL2 LPAR2 LRRC37BP1 LTF MAGIX MAL MANEA MARK2 MARK4 MATN1 MAU2
MCF2 MCM3AP MECP2 MED14 MGAT3 MGC4859 MSH3 MTAP MTNR1A MYO7B MYRF MZF1 NAA40 NCAM1 NCR2 NCS1 NEUROD2 NF1 NFATC2IP NFKB2 NHERF4 NKRF NOVA2 NPAT NUP153
NUP88 OR10H3 OR7C1 OR7E24 ORAI2 OSBPL7 PAF1 PAK6 PAX4 PCDHA2 PCDHA6 PCDHGA1 PCDHGA11 PCDHGA9 PCDHGC3 PDE7B PDPR PIWIL2 PLK4 PMFBP1 POLR1C POLR2J4 POU6F2 PRAMEF10 PRDM10
PRDM13 PRICKLE3 PRIM2 PRKG1 PRO2964 PRRG3 PTGS2 PTK2B PTPN1 PTPN7 PTPRU PURG QPCTL R3HCC1L RAD51 RBBP9 RFX1 RHO RNASEL RPL10 RPS14 RPS28 RPS6KA6 RPUSD2 RRH
RRN3P1 RUNX1 RXRB SBF1 SCAND2P SKIL SLC19A4P SLC1A7 SLC34A1 SLC35E1 SLC5A7 SMG7-AS1 SMNDC1 SNAP25 SNAPC4 SNTB2 SP2 SPACA9 SPAM1 SPATA6L SRF SRRT SSTR4 ST6GALNAC2 ST8SIA5
SYK SYT5 TAF11 TAF1C TAF4B TAF6L TAF9B TAS2R14 TBC1D22B TBX1 TECTA TERT TEX13A THRA THRB TIMM50 TIMM8A TMLHE TOP3B TP73 TRIM10 TRMT44 TRMT9B USP10 VN1R1
WIF1 WNT2B WRNIP1 YWHAH-AS1 ZFR2 ZFTRAF1 ZKSCAN8 ZNF224 ZNF235 ZNF280B ZNF324 ZNF335 ZNF355P ZNF362 ZNF391 ZNF460 ZNF549 ZNF550 ZNF669 ZNF695 ZNF74 ZNF780B ZNF79 ZSWIM1 ZXDB

Down-regulated or lower (300):
SLC50A1, KSR1, PLEKHM2, DDI2, DNAJC8, SDHB, PITPNB, HMGCL, NRDC, RPS27, SKIC2, RPL11, EEF1G, PMF1, KHDRBS1, VAMP4, PES1, SNRNP27, PTGER1, SEC23IP, STMN1, RAD23B, TXNRD2, ZFP37, RPL30,
KRT33A, MTMR8, STX10, RPL39, PDC, LOC729164, DNAJC16, DDX1, RPL12, RPL23A, HIVEP3, RPS16, RALGAPB, GFPT1, XBP1, SGCA, OCEL1, TOM1, TBCE, CUL2, RPL7A, KAZALD1, DYNLRB1, TUBG2, COMMD4,
EIPR1, CDKN2A-AS1, EEF1A1, ZC3H13, TMCO1, HLCS, IBTK, TTC19, SBNO1, CABP2, RPL37, RAB1A, MYO7A, BLVRA, PCMT1, RPS15A, CLIC4, THOC5, TNK1, FOXL1, TFIP11, RPS24, ZNF287, NCOA4, RPL5,
VAPA, ZC3H15, EXOC6B, RGS11, RPL3, PSME1, LOC100131532, MED4, LOC79999, GCKR, FAM110D, PSMA4, CMA1, MATR3, PSMC1, KANK2, ABRAXAS2, GALK1, MAPK13, ATF6, SSR2, SPG21, S100A13, ZBTB40, DTNB,
PRKCA, MADD, RPL22, RPS27A, PKN1, SQSTM1, OPRL1, SCAMP3, SCP2, RPL34, PSMG1, SMG5, PDSS2, RPS15, RPL29, RPL13A, ACTR2, RPL7, B2M, TLE6, NACA4P, RNMT, ARFGAP2, RRP15, RPS13,
LILRA3, OARD1, CCDC85B, VDAC1, PTGES3, DENND6B, VAMP2, RPS10, EIF4E2, TOMM20, LTN1, SF3A1, SDHC, AFG3L2, KDELR2, EXOSC7, FOXN2, EIF2S2, SOCS3, PSMB5, COPS2, IARS2, ABCB8, RPLP0, REST,
GDAP1L1, PCBD1, SNX4, PPP6R3, NUDC, RPL41, SGPL1, NAV3, CLTC, PCNP, SNX6, SLC25A23, COA7, ADSL, RPS20, CNOT9, HDAC7, SNX2, KRT85, KCNK7, C1orf50, RPL4, KPLCE, HABP4, MAP2K2,
STAG1, SMYD5, COPB2, RTCB, SLC2A4, PYCR1, RPS29, PPY2P, HCFC2, RPL24, ZNF639, ACSM1, PDS5A, SELENOF, ITCH, CHRD, LMNA, TBL1Y, FH, STAMBP, CCT4, UQCR10, RPS23, ICMT, RPSA,
RPS12, RPS19, OR10C1, SNW1, RSRC1, RAB1B, N4BP2L1, AIMP2, NT5M, U2SURP, ARID4A, MTRF1, IL17A, TRPM8, TNXB, NIPSNAP1, RPL6, NIN, ACTG1, TTC1, SUPT20H, PPIG, KISS1, ACBD4, LRTM1,
CCDC134, GEMIN2, ATP9B, HNRNPU, CLUL1, MED8, MARCHF7, MPHOSPH10, RPS3A, H4C7, ANXA2P3, OPRD1, FAM86C1P, ATF1, RAE1, RPS4X, RPLP1, RPL14, RNF126P1, RPL32, ID2B, TRA2B, MRPS14, EPRS1, SARDH,
N4BP2L2, ARPC1A, PROS1, LAMTOR2, RPL9, RPL17, RPLP2, CAPZB, PCIF1, COPB1, KRT8, ANXA7, GDF15, RPL19, CCNT2, TPT1, PSMD4, ZNF280A, FRG1, UCN, TRAFD1, PTPA, RBP3, RPL27, PEX13,
HEXIM1, RPL21, KCNN1, CPEB3, DUS4L, SRP72, HMGB1, UQCC1, HNMT, BECN1, AIMP1, NAGLU, KDM4C, MED16, POLDIP2, ATXN3L, PPCS, RPS6, LTB4R, RPS18, DRG1, BUD31, OTOF, PTPN2, RPL10A

Set: NEK7 knockdown 96h HEPG2
